APTO-253_NCI-H23
Homo sapiens, Harmonizome dataset Tahoe Therapeutics Tahoe 100M Perturbation Atlas

APTO-253 perturbation in NCI-H23 cell line (Tahoe Therapeutics)

Set type: drug perturbation
Association: gene-drug perturbation associations by differential expression of gene following drug perturbation
Measurement: gene expression by RNA-seq

Increased expression (100):
PDE4D YBX3 GRAMD1B SYNE2 RAD51B TXNRD1 HERC4 SEMA3C HSP90AA1 ITPR2 VCL RIMS2 WWOX PARP14 OSMR EIF4G3 STAT1 IGF1R HIVEP2 ZSWIM6 BIRC2 PDE10A ELL2 FNDC3B THSD4
CALD1 IMMP2L PDLIM5 DST ERRFI1 PHLDB2 TAS2R14 YAP1 EXOC4 NR4A3 NEDD4L SSH2 ADGRG6 JMJD1C ITGA2 ATP1B3 VMP1 EIF2AK2 REL NCOA7 FAF1 BIRC3 SAMHD1 LPP RIGI
YWHAZ HOMER1 PRKCE FOXP1 BNC2 TIPARP LRBA EFNA5 GBE1 SNAP25 KLF6 ADARB2 DNAH14 PNPT1 TPM4 HMGA2 PDE4B MIPOL1 ATXN1 MAP7 FHIT SRSF6 NR4A2 SON BBS9
IFIH1 EPC2 KIAA1328 PATJ MACROD2 PRH1 AP1S3 RAB7A ULK4 PHF20 DIAPH3 RBMS3 H1-0 COL5A2 ZFP36L1 PRELID2 OAS3 NABP1 BRAF BCLAF1 MSH2 CSGALNACT1 CACNA2D1 CENPF ANKS1B

Decreased expression (100):
- GAPDH (glyceraldehyde-3-phosphate dehydrogenase)
- RPS3 (ribosomal protein S3)
- VIM (vimentin)
- TFPI2 (tissue factor pathway inhibitor 2)
- RPL37A (ribosomal protein L37a)
- TMSB10 (thymosin beta 10)
- RPS27A (ribosomal protein S27a)
- HSP90AB1 (heat shock protein 90 alpha family class B member 1)
- RPL37 (ribosomal protein L37)
- PABPC1 (poly(A) binding protein cytoplasmic 1)
- RPS12 (ribosomal protein S12)
- RPS29 (ribosomal protein S29)
- UBC (ubiquitin C)
- RPS8 (ribosomal protein S8)
- RPS27 (ribosomal protein S27)
- TM4SF1 (transmembrane 4 L six family member 1)
- TPT1 (tumor protein, translationally-controlled 1)
- PTMA (prothymosin alpha)
- EIF1 (eukaryotic translation initiation factor 1)
- RPL31 (ribosomal protein L31)
- RPL26 (ribosomal protein L26)
- RPL11 (ribosomal protein L11)
- RPL12 (ribosomal protein L12)
- RPL35A (ribosomal protein L35a)
- WSB1 (WD repeat and SOCS box containing 1)
- RPS10 (ribosomal protein S10)
- NAP1L1 (nucleosome assembly protein 1 like 1)
- KTN1 (kinectin 1)
- RPS13 (ribosomal protein S13)
- NTSR1 (neurotensin receptor 1)
- PCBP2 (poly(rC) binding protein 2)
- RPS21 (ribosomal protein S21)
- RPL36 (ribosomal protein L36)
- RPS17 (ribosomal protein S17)
- AKAP12 (A-kinase anchoring protein 12)
- MT2A (metallothionein 2A)
- RPS6 (ribosomal protein S6)
- HSPA5 (heat shock protein family A (Hsp70) member 5)
- RPLP2 (ribosomal protein lateral stalk subunit P2)
- RPLP1 (ribosomal protein lateral stalk subunit P1)
- TPI1 (triosephosphate isomerase 1)
- SLC2A3 (solute carrier family 2 member 3)
- RPS25 (ribosomal protein S25)
- POLR2A (RNA polymerase II subunit A)
- RPL23 (ribosomal protein L23)
- RPL19 (ribosomal protein L19)
- RPL13A (ribosomal protein L13a)
- RPL28 (ribosomal protein L28)
- RPL9 (ribosomal protein L9)
- RPS23 (ribosomal protein S23)
- EEF2 (eukaryotic translation elongation factor 2)
- MYL12B (myosin light chain 12B)
- RTN4 (reticulon 4)
- TPM2 (tropomyosin 2)
- CAP1 (cyclase associated actin cytoskeleton regulatory protein 1)
- RACK1 (receptor for activated C kinase 1)
- RPL38 (ribosomal protein L38)
- HLA-B (major histocompatibility complex, class I, B)
- STC1 (stanniocalcin 1)
- RPS15 (ribosomal protein S15)
- FTL (ferritin light chain)
- RPL36A (ribosomal protein L36a)
- PGK1 (phosphoglycerate kinase 1)
- EIF4A1 (eukaryotic translation initiation factor 4A1)
- MARCHF4 (membrane associated ring-CH-type finger 4)
- XPOT (exportin for tRNA)
- RPS19 (ribosomal protein S19)
- YBX1 (Y-box binding protein 1)
- RPL5 (ribosomal protein L5)
- RPL8 (ribosomal protein L8)
- HSP90B1 (heat shock protein 90 beta family member 1)
- RPL34 (ribosomal protein L34)
- ENO1 (enolase 1)
- ANKRD11 (ankyrin repeat domain 11)
- OGA (O-GlcNAcase)
- TAX1BP1 (Tax1 binding protein 1)
- IER3 (immediate early response 3)
- HNRNPA2B1 (heterogeneous nuclear ribonucleoprotein A2/B1)
- MYL12A (myosin light chain 12A)
- CAVIN1 (caveolae associated protein 1)
- SLC4A7 (solute carrier family 4 member 7)
- TLN1 (talin 1)
- PPFIA1 (PPFI scaffold protein A1)
- RPLP0 (ribosomal protein lateral stalk subunit P0)
- LRRFIP1 (LRR binding FLII interacting protein 1)
- HNRNPH1 (heterogeneous nuclear ribonucleoprotein H1)
- SCD (stearoyl-CoA desaturase)
- NPM1 (nucleophosmin 1)
- RPL30 (ribosomal protein L30)
- RPL15 (ribosomal protein L15)
- SLC25A3 (solute carrier family 25 member 3)
- FBXO11 (F-box protein 11)
- KDM2A (lysine demethylase 2A)
- PTPRF (protein tyrosine phosphatase receptor type F)
- ATP5F1B (ATP synthase F1 subunit beta)
- RPS24 (ribosomal protein S24)
- MCL1 (MCL1 apoptosis regulator, BCL2 family member)
- RPS11 (ribosomal protein S11)
- RPS16 (ribosomal protein S16)
- RPL27 (ribosomal protein L27)
